SCH-772984
Homo sapiens, Enrichr library LINCS L1000 Chem Pert Consensus Sigs

Set type: genes differentially expressed after treatment with a drug or compound
Resource: https://maayanlab.cloud/sigcom-lincs/#/Download

Up-regulated or higher (248):
ZSWIM8 PPP2R2B ARHGEF3 NAGK SCD PEA15 TNS3 FEZ1 ST18 EFNA1 RELN ERBIN FSTL3 IFI44 RDX NEK7 MYBPC1 BEX1 OAS1 TPSAB1 LMOD1 MSMO1 SOX2 ACTG2 CRYAB
DMD GPM6A JUND PDGFD VSIG4 PDE4DIP TNNT1 FABP7 CD14 ZNF106 DKK3 UBE2E1 MYLK JUN TCEAL2 IFI35 IRF9 REEP1 ATP2B2 HSPA2 P4HA1 SECISBP2L IGF2BP3 MAN2A1 EVI2A
GPX3 IFIT1 CCN3 ASPA UFC1 HERC6 PLP1 ANGPT1 RBM34 HOPX SLN GPX4 MYH11 PTOV1 CAV1 NQO2 CD163 TOX HACD1 SERF2 TAGLN PLN TUBB2B RAP2A LIMCH1
SCRG1 HMGCS1 TUBB4A CLIC5 FGF1 EPB41L2 PFN2 AMPD1 PKIG MB NFKBIA OPTN FXYD6 COPS7A TRAPPC3 NRXN1 KRT15 DES INSIG1 DAPK1 AMOTL2 QTMAN TPM2 VCAM1 YPEL5
RPRD2 NFATC3 IFI44L ITM2A RASSF2 SCGB2A2 SH3BGRL MAP4K4 RHOBTB3 NRN1 MEF2C NDRG2 PAQR6 TCF12 ATP1A2 TSPAN7 FDPS PRSS23 TPM1 TCN1 MBNL2 QPRT IFI6 SNAP25 CDC42EP3
CD99 TECR DBI CYP51A1 ERBB4 SV2B SHB STAM ATP1B1 OGN CAPN2 PPP1R3C FADS1 AQP4 GGH OSBPL1A SCGB1D2 MAF EMP3 DCN FOXO4 NACC2 BHLHE41 RAI14 DST
NCK2 HLA-DPA1 HMOX1 LIPA DACH1 IFIT5 PDLIM3 MATN2 CLIC4 CNN3 FERMT2 APOD PTN ATF3 IFIT3 RASGRP3 CEACAM6 HMGCR CD9 DNM3 ST6GAL1 DPYSL3 CADPS2 GPRC5B EDNRB
MEIS2 NRCAM IDI1 FGFR3 F13A1 PNMA2 GFAP GATM IPO13 RHOB CSF1R MAL AP1S2 MYOT DUSP22 PTPRZ1 PIP PEG10 NEU1 PGAP3 NR2F1 FHL1 FAM107A PLA2G4C COMMD3
ZEB2 TPM3 PTGDS PMP22 PDLIM2 CFD FABP3 TRIM9 GJA1 CCK GPM6B BAALC MFAP3L BIN1 RNASE1 GRB14 ABHD4 SORBS1 PAPSS2 RRAGD CAPN3 ST6GALNAC2 GPSM2 PDGFC SYT11
FHOD3 COL21A1 SOX9 GNPDA1 SLC23A2 ADH1B FILIP1L PMP2 TNNC1 PIEZO2 LSS HSPB8 HPGD SPARC S100A2 CX3CR1 TNIK POLD4 PRUNE2 PADI2 C1S QKI TPSB2

Down-regulated or lower (246):
ACOT7, ADA2, ADGRG6, ADGRL2, AGL, ALAS2, ALB, ALDH1A3, ANKRD11, ANO1, APLP2, APOH, AREG, ASAP2, ASNS, ASS1, BAMBI, BANK1, BOP1, CA12, CA2, CCDC86, CCT2, CD40, CD55,
CD72, CDH1, CDK2, CELF1, CEMIP2, CHAC1, CHP1, CLEC11A, CLP1, COG7, COL6A1, COL9A3, CST1, CSTA, CTSL, CXCL1, CXCL13, CXCL9, DBN1, DDX21, DEFB1, DKK4, DLD, DLK1, DNAJC12,
DNM1L, DSP, DUOX2, DUSP2, DUSP4, DUSP5, DUSP6, DYNLT3, EDN3, EFHD2, EGR1, EIF3B, EIF4EBP1, EIF5A, ENG, EPCAM, EPHA2, EPHA3, ERLIN2, FABP5, FASN, FAT1, FBP1, FGA, FGFR1,
FKBP1B, FOSL1, FZD10, FZD6, G0S2, GABRP, GAL, GCH1, GNAL, GNG11, GRB10, GREB1, GSPT1, HBD, HES1, HMGA2, HOXD1, HSPA1A, HSPA8, HSPD1, HSPH1, HYAL1, IARS2, ID1, IDO1,
IER3, IGFBP2, IGFBP3, INHBA, ISG20, ISL1, ISLR, ISYNA1, ITGB5, KATNB1, KLF9, KRT18, LAMP5, LAPTM4B, LEF1, LGALS3BP, LRP8, LSM5, LTA4H, LTBP2, LYZ, MAGEA12, MAGEA3, MAGEA6, MAMLD1,
MAP2K3, MID1IP1, MME, MMP1, MMP12, MMP9, MOCOS, MT1G, MT1H, MT1X, MT2A, MTHFD2, MUC5AC, MXRA5, MYC, MYO1B, NBL1, NDN, NET1, NLRP2, NNMT, NOC2L, NOLC1, NPIPB3, NPY1R,
NT5E, NTS, OSBPL8, PDE10A, PHLDA1, PHLDA2, PITPNC1, PLAC8, PLAUR, PLBD1, PMAIP1, PNP, PPRC1, PRAME, PRKACB, PRKAR2B, PSAT1, PSMD14, PTER, PUS7, PWP1, PXDN, RAB11FIP1, RAP1GAP2, RASIP1,
RBP1, RBP4, RECK, RGS16, RGS4, RIPK2, RPF1, RPS6KA1, RRP12, RTN1, RUBCNL, RUFY2, RUNX3, SCG5, SDC2, SELENBP1, SERPINA1, SFRP1, SH2B3, SHROOM2, SINHCAF, SLC19A2, SLC20A1, SLC25A15, SLC25A37,
SLC25A6, SLC39A8, SLC43A3, SLC4A1, SMC1A, SOCS1, SOX17, SPON2, SPRY4, SRPX2, SST, ST14, STC1, STC2, STK17A, STX1A, STXBP1, TBC1D8, TBX3, TCL1A, TFF3, TFPI2, TFRC, TGFA, THBD,
TLR4, TM4SF4, TMEM158, TMEM204, TNFAIP8, TNFRSF11B, TNFRSF21, TRAF3IP2, TRIB1, TSPAN13, TSPYL5, TXNDC9, TXNRD1, UCP2, UGT2B28, UNC13B, USP10, WDR12, WDR3, XK, ZNF331
